Gene list: ABCF3
Species: Homo sapiens
Database: Harmonizome dataset CM4AI KOLF21J CRISPRi Gene Perturbation Atlas
Description: ATP-binding cassette, sub-family F (GCN20), member 3.  (NCBI Entrez Gene Database, 55324)
Set type: gene perturbation
Association: gene-gene perturbation associations by differential expression of gene A following perturbation of gene B
Measurement: gene expression by RNA-seq

Increased expression (217):
FAM167A, SIGLEC1, SIGLEC7, MFAP4, CA6, ABCG5, TDRD9, ARPP21, KCNE4, HSD3B2, C6orf58, TRIM15, DCAF4L1, PDYN, MILR1, PCDHGB3, CDKN2B, PAX3, LYVE1, CD68, CPB2, CLEC5A, FGF4, TPRX1, PRG2,
IRX6, NEUROD2, GPRC5A, TCN1, PPP1R3G, ABCA4, NMUR2, PNOC, NPIPA3, MISP, TAS2R19, MPL, CLEC14A, CPLX1, ASGR2, TGM1, CATSPERH, H1-6, STYXL2, HAO2, ACER1, PLN, ADRB3, MYL10, OR7D2,
TMEM271, NSG2, PNMA6F, CPNE8-AS1, SPMIP3, LOC124902436, SMIM35, MUCL3, H1-8, VXN, CLEC6A, IL16, GPR85, TBX22, TAS2R5, WEE2, SYT15, TMPRSS11A, LAPTM5, UPK3B, CST11, FOXD1, KLHL33, PPP1R16B, GLIPR1L2,
SH3TC1, TLR4, SCRT2, IDO2, ANXA10, IL31RA, FGD2, OTOP2, OR5B2, CHRNA2, AKR7A3, DQX1, MOBP, EHF, SFRP5, GCOM1, BRDT, CH25H, FAIM2, CPN2, AQP7, RETNLB, SOSTDC1, BPIFB2, AKNAD1,
BPIFB1, CTSW, AMN, TG, EMX2, C2CD4B, SLC6A20, OR4D5, ANKRD61, LRRC15, DNAJB13, APOH, PRSS55, CCL15, AMER2, LST1, HRCT1, MZB1, AQP1, ZCCHC12, DMRTB1, PIK3R6, SYTL4, UPK1B, LRRC31,
CFB, PCDHGA2, SUN3, CPZ, PRP4K, PAGE4, CCDC27, TRIML1, LRRC32, ALOX15B, MC5R, CAGE1, APOC4, HNRNPF, PIGO, SOX7, CYS1, SERPINE1, GUCY2D, NAPSA, PPIL6, ATAD5, MCM5, POLR2G, UQCR10,
PRB3, G3BP1, IFTAP, NDUFS6, PRDX1, RAI2, C19orf85, RWDD3, RFLNB, LEO1, CHM, TM9SF3, TRIM61, TMEM42, GLUL, TLE3, MRPS21, TNS1, INTS10, CENPH, NUTM2D, GJA5, NMBR, CRISPLD1, LMO7,
PRICKLE2, FCHSD1, XAB2, SLC67A2, ARPC4, SRGAP1, SLC46A1, WDR59, CD63, FAM171A1, SYTL1, ZNF732, CD200, HDDC3, RTL4, LAPTM4A, NFKBIA, GNB5, HLA-DPB1, GNL1, MXRA7, G3BP2, SMAP1, MTERF4, ACYP2,
TOMM7, CCDC148, MLF2, RPS14, TSEN15, PIP4K2C, UBE3A, AGBL2, CD52, BMP7, PARP10, NXPH4, ZBTB42, HES3, OLFM3, PROB1, PDZRN4

Decreased expression (123):
MANSC4 FGF18 POTEF FADS6 CARD9 FZD9 SLC5A9 TXLNB SMIM47 PCDHGB2 MEP1A HBA2 ITPKA LRRC38 LRG1 C11orf87 OR2A42 PRELP FSCN3 ZNF324B PNLDC1 ZNF804A DNAH2 LKAAEAR1 IFITM10
OR2A25 CAMK2B DPH1 GRIN3B PTGR1 GPR83 OSTN KCND3 KCNV1 SPATA22 PROC PRRT1B ATP2B2 CRHR1 ADAM2 PLET1 TACSTD2 CPED1 F2RL2 ATN1 LATS2 AGFG2 PDCL3 TMEM167A NAGS
ZNF311 CHN2 TOR4A REEP6 ZP3 C11orf96 TENM2 PCDHB3 LHX8 NEDD9 EGFL7 QSER1 ARAF TRIM17 VEGFD MTBP POLR2J2 SLC4A9 SRSF12 RNF169 ZNF607 CD276 MICOS10 HPCAL1 PSPC1
TLR5 CYP46A1 LARP6 ABCB5 PUSL1 OR3A2 RAD54B CYB5R1 PTPRG CACNB1 ARPC2 PLEKHA5 SIRAL1 ADAMTS2 BUB1 SYNM SLC26A11 PRKG1 RCL1 C12orf56 CDH8 MKRN1 MYO7A RRM2 CEP295
GALNS LRRC3 SEMA3G KLF10 IL23A ARAP1 KLK13 NT5C3A TNFRSF10A EIF2B3 SLC45A3 BMAL1 H3C11 CDH11 TCTA MRPS14 EBLN2 TRAPPC3 NAA10 APBA1 TNS3 ZYG11B CDH12
